# BRD-K75900642

Organism: Homo sapiens
Source: Harmonizome dataset LINCS L1000 CMAP Chemical Perturbation Consensus Signatures
Set type: small molecule perturbation
Association: gene-small molecule associations by differential expression of gene following small molecule perturbation
Measurement: gene expression by L1000 assay

Increased expression (282):
HSP90B2P, TM4SF5, ITGB5, STK25, COX7A1, MMP11, ETNPPL, BGN, GRK2, ACTA2, BET1L, MTSS1, MYCNOS, CBR1, SNED1, VAV2, ENG, ATP2B2, PLEKHO1, C8G, PDE2A, TMEM259, CAMKV, CDH13, AMBP,
THAP4, ADAM15, COL1A2, CRIP2, COL10A1, STX1A, MGAT1, DCAF15, UBTF, NBEAL2, RNF7, PIK3R2, TMPRSS4, SNN, NXPH3, PAX7, TPRA1, FPGS, ASGR2, SMARCB1, TFAP2A, MGMT, CYP2D7, RNH1, F2,
TOP6BL, TRMT1, MTERF4, ABCB8, THBS1, TOLLIP, GPR35, SLC25A22, CCK, E2F1, CAMK4, HPR, CDK9, MAPT, VPS72, SNCB, ONECUT1, SBNO2, CBLC, MACROD1, LGALS4, INHBA, CCL7, F5, ITIH3,
PSD4, PDLIM3, RGCC, PRKCE, PDCD1, ADAP1, OVOL2, ACTR1B, MAN2B1, SPI1, SBF1, SPEG, MAT1A, ARMC6, TFF2, SERPINB5, APCS, AGXT, SYN1, GNG4, ETS2, ASGR1, CBX8, COL8A1, FOLR3,
LMTK2, POLD1, CYP3A5, MYCN, FZR1, PROC, AKAP1, RAB11B, GFI1, HSD17B2, SPTBN2, EPHA1, DEAF1, GJB3, ILKAP, GNG13, TSN, THBS2, SCN3B, RGS14, C8A, SH3GLB2, SDK2, WDR62, PIK3R5,
HPX, PPP2R3B, HSPB3, PGPEP1, KLK10, COMP, ITIH1, C8B, OLR1, PPP1CA, PKMYT1, DOC2A, PIDD1, ITIH2, RUSF1, EMILIN1, DAGLA, EDC3, COL3A1, HTRA1, PLEKHH3, FEZF2, SH3TC1, SUN1, DOC2B,
LRRC75B, BSN, SGSM3, S100A14, CRTC1, CTSD, IFNGR2, AGFG2, DGKZ, EHBP1L1, AKR1C4, SLC12A5, UBE2W, EFNA3, E4F1, LRRC31, NDST3, ACTL6A, TGFB1, PLG, THY1, AGL, ZNF195, FBXL6, MAPKAP1,
TAF7L, ORAI2, EHMT1, FGGY, APOC3, ZC3H3, HSF1, AKIP1, CEL, HSD17B6, TNFSF18, PPP6R2, CCDC85B, ATG4B, KCNN1, NUDT3, SPMAP2, EDN2, MYBL2, PACS1, TNFRSF4, RARA, LIMD2, SERPINC1, PTMS,
ANTKMT, TMEM59L, RORC, PITX1, ENC1, CPB2, SULF1, VTN, OPCML, ARTN, DLGAP2, ATRNL1, LINC03124, NXPH4, FRMPD4, KRT23, SUSD4, ZXDB, NTSR1, SDHC, CIAO3, ARHGEF1, PLEC, SIGLEC9, PYGM,
RAB40C, HTR3B, MYO9B, SYMPK, PGAP6, PPP4C, TBL3, DUSP9, NDOR1, ALX4, SF3B4, MARK2, BCL7C, SLC11A1, SS18L1, C1orf159, AVPR1A, GTF2H4, KAT8, STUM, PPP2R1A, TAGLN, PCIF1, NDFIP1, TMEM106B,
TACR3, ADGRB2, DYRK1B, F12, GFRA2, PCDH7, SDC2, GJA1, RBFOX2, ANG, ANAPC15, CAPN10, AQP5, HTR2A, PON1, FUT6, CGREF1, PCSK2, INTS1, NCS1, GPC1, ETFB, HABP2, SLC38A4, IPO13,
KALRN, ABT1, METRN, CACNG3, MDFI, RCC1, CEPT1

Decreased expression (209):
PIGG, SAXO6, PIK3CD, PIP4K2A, LUZP2, ADAMTS9, SERPINB4, POLA1, EXOSC10, FAM193A, ARHGAP19, CNOT2, PARG, ARMH3, P2RY14, NXPE3, CNOT1, PLCE1, PPM1H, LETM1, PDZD8, BEX3, CARD8, MAN2B2, CSF2RB,
HDAC3, SRGAP3, EPHA7, UBR4, SLCO4C1, DHRS11, TTLL5, LRP8, SORD, NCAPD3, CELF2, DNAJC16, CPA3, CLDN16, EIF4G3, ARHGAP15, ZNF609, NUP107, ZFYVE26, SIK2, INTS9, ZFC3H1, RPL23AP32, DDX27, S100B,
RFX5, STRADA, SLC25A37, UPF3A, HSPA1L, THOC2, TYR, MPHOSPH9, USP32, PI15, RERE, NIBAN1, MSANTD2, AIFM1, SCAF4, BPTF, MARK1, NR2F2, HDC, UPF3B, BMS1, ATXN7, IL2RB, SEMA6A, GNS,
SELP, PDE6B, KIF2A, ZNF197, DRC9, SLC46A3, COX15, NPY1R, DROSHA, ENTREP3, ATXN2, USP24, RALGAPB, AFF2, PARP4, XPOT, TBL1X, GLA, USP12P1, CYFIP2, TGFBR3, DPAGT1, SNX1, BMP2K, CCNJL,
C11orf21, LDAH, AQR, AVPI1, CASP9, RBM19, CYP24A1, LDHB, NOP14, SATB2, LAMC1, SLC24A1, ARHGEF7, NAAA, PHTF1, CD244, IQCH, UBB, ZBTB40, DDX42, KCNA10, PCDH9, CHST11, TPBG, LDHC,
SRPRA, VPS11, THTPA, DYNLL1, ZEB2, CCT2, CCND3, SOAT1, KCNA5, IRGQ, ABCC4, GARRE1, IL12RB2, GOLGA1, TMX2, CLEC4A, GALNS, WIPI1, PLEKHA5, YOD1, DCAF1, MT4, RNF4, SEMA4C, ZZEF1,
TCTN3, EVC, ANKS1A, CLCN6, KCND1, ZBTB5, FANCI, NDNF, TRPM3, SLTM, MDC1, HECTD4, ST7, EPS15L1, CCDC25, PMP22, KLF1, RAD52, TRIM8, APOO, ENTPD4, KIF16B, MON2, APTX, LRIG1,
FBXL14, VCL, SNTB2, SLC27A2, CLGN, TFPI, OR1F1, VPS35, CRTC3, PARD6B, CTBP2, BTRC, TNC, S100PBP, PSEN2, MAPRE1, MTCL1, SALL1, GZMA, BCL2, MKNK2, KDM4C, RACK1, CENPI, BAMBI,
RBM28, HLA-DRB1, EDRF1, PPT2, CDC14B, RRP1B, ADGRE5, FADS1, CUX1
